dirithromycin
Homo sapiens, DSigDB

Evidence: expression signature from Connectivity Map microarrays

Down in HL60 cells (556):
ABHD17A, ACAT1, ACSL3, ACTN1, ACYP1, ADGRE5, ADNP, ADNP2, ADRM1, AFG2B, AGA, AHCYL1, AKAP11, AKAP9, AKR7A2, ALG9, ALMS1, ALOX5, AMMECR1, ANAPC5, ANGEL2, ANKHD1, ANKHD1-EIF4EBP3, ANKRD12, ANKRD17,
ANXA4, ARHGEF7, ARL6IP5, ARPC4, ASNSD1, ATF6, ATG5, ATP5F1D, AURKAIP1, AURKB, AZU1, BAG5, BAZ1A, BBLN, BCLAF1, BLTP2, BMS1, BPTF, BRD2, BRD4, BTAF1, BTF3, BTG3, BUB1, C9orf78,
CAB39, CAMLG, CAND1, CANX, CASP1, CASP8AP2, CCNE2, CCT7, CD14, CD300A, CD47, CDC16, CDC20, CDC37, CDC6, CDK7, CDK9, CEBPZ, CENPS, CENPS-CORT, CEP57, CEP63, CEP76, CERK, CFAP20,
CHEK1, CHFR, CHI3L1, CHMP2A, CHMP2B, CHMP3, CIB1, CIRBP, CLDN22, CLK4, CNPY2, COG2, COPS5, COX7C, CPD, CPSF6, CPT2, CSF3R, CSNK1D, CSTF1, CTBP2, CTH, CTPS1, CUL3, CUL4A,
CXXC1, DCAF7, DCK, DCP1A, DCTD, DDB2, DDHD2, DDX17, DDX39A, DERA, DHX16, DHX30, DHX40, DHX8, DIAPH2, DNAJC8, DNAJC9, DNM1L, DNPEP, DPF2, DPH3P1, DPM3, DPP8, DPY19L4, DTYMK,
DYNLRB1, EDF1, EED, EFCAB11, EFR3A, EIF2D, EIF4E2, EIF4EBP3, EIF4G3, EIF4H, EIF5, EIF5A, EIF5B, ELAVL1, ELK3, ELOB, EMC2, EMC3, ENDOG, ENOSF1, ERCC1, ERGIC2, ESYT1, EZH2, FAM13B,
FANCI, FBXO11, FIG4, FMC1-LUC7L2, FMR1, FOXN3, FRYL, FYN, GABARAPL1, GABARAPL3, GART, GEMIN4, GINS1, GIT2, GJA9, GJA9-MYCBP, GLA, GNL3L, GORASP2, GOSR1, GRHPR, GRPEL1, GTF2H5, GTSE1, GUSB,
H1-2, H2AC6, H2AZ2, H2BC10, H2BC12L, H2BC4, H2BC6, H2BC7, H2BC8, HAUS3, HERC2, HIP1, HIRA, HLTF, HMG20B, HNRNPA0, HSPA9, IFT20, IGF2R, ILF3, IMMT, IMP4, IMPA2, ING3, IPO7,
ISG20L2, JAK1, JUN, JUNB, KDM2A, KIF11, KIF2C, KLHDC2, KLHL7, KNTC1, KRR1, LAMTOR2, LAMTOR3, LARS2, LCMT1, LDAH, LGALS8, LIAS, LIPT1, LOC101060373, LOC101060521, LOC613037, LOC81691, LRIF1, LRP8,
LRPPRC, LSG1, LSM12, LSM14A, LSM7, LUC7L2, LYRM2, LYRM4, LYSET, MACF1, MACROH2A1, MAFF, MAP3K4, MAP3K7, MARK3, MARS1, MBD4, MBP, MCFD2, MCM3, MCM5, MCTS1, MCUR1, MEAF6, METTL3,
MGMT, MIR1292, MIR4691, MOB1A, MON2, MPHOSPH8, MPHOSPH9, MPO, MRPL13, MRPL16, MRPL22, MRPL23, MRPL34, MRPL4, MRPL42, MRPL58, MRPS10, MRPS12, MRPS17, MRPS18A, MRPS2, MRPS22, MRPS28, MRPS30, MRPS31,
MRPS33, MSH6, MT1X, MTF2, MTPAP, MTREX, MYCBP, MYL6B, NAA35, NBN, NCAPG, NCF4, NCOR2, NDC1, NDUFA13, NDUFA8, NDUFS1, NDUFS6, NDUFS7, NDUFS8, NDUFV2, NELFCD, NEMP1, NFATC1, NFATC2IP,
NFATC3, NFU1, NIPBL, NIT2, NME1, NME4, NMT1, NOMO1, NOMO2, NOMO3, NOP56, NPEPPS, NPIPB11, NPIPB3, NPIPB4, NPIPB5, NR2C1, NRBF2, NSDHL, NT5DC2, NUDT21, NUP107, NUP50, NUP85, NUP88,
NVL, NXF1, OAT, ODC1, OGA, OPA1, ORC5, ORM1, OSBPL8, OSTF1, OXLD1, OXSM, P2RX5-TAX1BP3, PAK2, PALB2, PARL, PAXBP1, PAXIP1, PCBP1, PCCB, PCK2, PDXK, PEX2, PGLS, PHIP,
PI4KA, PIAS4, PIGF, PIK3C3, PIN1, PKN2, PLXNB2, PNPLA6, POLR2I, POLR2J, POLR2K, POLR3C, POLR3E, POM121, POM121C, POP7, PPFIA1, PPIB, PPP1R7, PPP2CA, PQBP1, PRDM10, PRDX2, PRKDC, PRPS1,
PRRC2C, PRTN3, PSENEN, PSIP1, PSMA2, PSMA7, PSMB10, PSMB8, PSMB9, PSMD12, PSME3, PTCD3, PTEN, PTPN11, PUM2, QKI, QRSL1, RAB1A, RAB21, RAB22A, RAB31, RAB4A, RAB8A, RAB9A, RABEP2,
RAD23A, RAE1, RANBP9, RAP2C, RAPGEF2, RASSF2, RBM14-RBM4, RBM4, RBM5, RBMS1, RCHY1, RCOR1, RDX, REEP5, REXO2, RFC5, RIT1, RNF103-CHMP3, RNF24, RNF7, RPA1, RRAGD, RREB1, RSL1D1, RSRC1,
RSRC2, RWDD1, RYBP, S100A6, S100PBP, SAE1, SAMM50, SATB2, SCAND1, SCO2, SCRIB, SEC23B, SETD2, SF3B3, SHQ1, SKIC8, SKP1, SLC35A5, SLC35B1, SLC9A6, SLIRP, SMAD2, SMARCA4, SMARCA5, SMARCC1,
SMC3, SNORA29, SNORD110, SNORD57, SNORD86, SNRPA1, SNRPD1, SNRPE, SNX2, SORD, SP110, SPDL1, SPDYE2, SPHAR, SPRED2, SPTAN1, SQOR, SRM, SRRM1, SRRM2, SRSF4, SRSF6, SSRP1, ST3GAL6, STAT3,
STAU1, STOML2, STX16, SUCLA2, TAF5, TALDO1, TAX1BP3, TBC1D31, TBCB, TBPL1, TCF4, TCFL5, TCP1, TDP2, TECR, TIA1, TIMM13, TLK2, TMEM131, TMEM135, TMEM208, TMEM41B, TMX2, TNFRSF1A, TOR1AIP1,
TOX4, TPD52, TRAF3IP3, TRAPPC4, TRIM27, TRIM28, TRIM33, TRIP4, TRMT112, TTC3, TTC3P1, TTF1, TUFM, TXNDC15, U2SURP, UBAP2, UBE2I, UBR7, UCHL3, UGCG, UPF3B, UQCRC2, USP1, USP25, USP4,
USP47, USP7, USP9X, UTP14A, UTP14C, UXT, VDAC1, VPS28, WAC, WAPL, WARS2, WDR13, WDR74, WIPI2, WWC2, YIPF3, YTHDF1, ZC3H4, ZC3HAV1, ZDHHC4, ZMPSTE24, ZNF148, ZNF195, ZNF22, ZNF271P,
ZNF518A, ZNF573, ZNF706, ZNHIT3, ZNHIT6, ZWILCH

Up in HL60 cells (171):
LDB3, MMP16, FLT3LG, TP63, DRD2, RALB, CYP2D6, SPATA2L, LILRB3, HS1BP3, JMJD7-PLA2G4B, TJP3, ABO, TBXA2R, CORT, GAGE6, PFN2, SOCS3, GNAS, CACNB1, DSPP, MEG3, TNFRSF14, GIT1, SCNN1A,
FADS3, GP1BB, GNAO1, LMCD1, MIR124-1HG, PTCRA, DNAH9, LOC100507630, SLC6A11, DLGAP4, SFN, GAGE12J, SEPTIN5, IL3RA, PRH2, SGK2, GAGE5, NOTCH4, PRH1-PRR4, TRAPPC9, RBM17, AP1B1, RRAD, ZFPL1, BIRC7,
PTGER3, SCT, CDH11, NKX2-1, GAGE12D, RAB2A, IGF1, GAGE8, SHANK2, KIR2DL5B, SNCG, GAGE12F, ADAM22, LMX1B, RET, KIR2DL5A, TUT1, KIR3DS1, ADAMTS2, RAB40B, ZC3H13, PDLIM4, POFUT1, GAGE3, ARTN,
LTBP4, SLC12A4, B4GALT4, PTGES2, CKB, PRB1, KCNQ1DN, MBP, VAV2, GNL1, MUC5AC, IGH, PSMD4, NR4A3, IBSP, INSR, EPN2, GAGE12I, SS18, SMARCE1P2, GAGE12E, GAGE12G, GAGE7, GAGE2C, PRB3,
APBB2, GAGE2E, OAZ3, PRH1, TRPM4, SEC14L2, ZNF444, KIR2DL2, GAGE1, HIC2, CPM, TTLL5, JMJD7, LILRA4, MAPK8IP3, CD209, GAGE2D, ITGA2B, RARA, GAGE2A, MRTFA, ZMYND8, PLK3, SNCA, KIR2DL4,
CYP4F2, LILRA6, TMCC2, MRE11, GPX3, RASA3, ZNF688, SH2D4A, DBH, HAMP, KIR3DL3, CC2D1A, ADRA2C, GAGE4, MORN1, VGF, DNAJC4, OR10H1, CTAG2, ALDOB, PSEN2, GAGE2B, KCNK10, KCNF1, PCDH1,
EPN2-IT1, GAGE12H, CALD1, DOHH, PACS1, LOC79999, PLA2G4B, GAGE12C, SPAG8, MIR124-1, SEPT5-GP1BB, ZNF696, PCP4, HAB1, MEP1B, IGLV3-19, BAHD1, KIF1C, APOE, GLP1R, SYP
